AHR KO MOUSE GSE48130 CREEDSID GENE 1464 DOWN
Mus musculus (genes given as human orthologs), ChEA3 benchmark signatures

Content: genes that go down after a single transcription factor is knocked out, knocked down or overexpressed (GEO study)

Genes (413):
CD9 RPL27 CALM2 PDLIM1 PEPD EEF1B2 ITGAX MALAT1 SHARPIN RGL2 HNRNPK EIF3F PIK3R6 RPS18 ACAA2 ANAPC5 RPS4X ANXA2 LRRC58 SLCO2B1 OLR1 ATP6V1D ALDH3B1 TCF25 INPP5D
ARPC1B CFP LRRFIP1 IFNGR1 RPL28 SLC15A4 RPL26 PISD RACK1 POR TBC1D13 RPL38 FN1 RPS9 COX8A ACTR10 DUSP6 KLHDC4 RPP21 FAM168B CIDEC PDIA3 HMGCL ITGB5 GNG5
CS CTSD TMEM109 NCEH1 RPS12 KLF6 GUSB MAN2A1 RPL9 EMILIN2 PPP1R14B MT-CO2 EZR YWHAH DAZAP2 CTSS EBP PERP RPL36 HACD3 LGALS1 PBXIP1 TMED9 MYO1G PLCG2
GNS ITM2B RPS27 KRT19 FLNA RPN2 FLVCR2 TXNDC17 NDUFA1 SLC25A11 CEBPD MRC1 TIMP2 RPLP2 HMGN2 IQGAP1 HSD17B4 PTPRE NELFB PSAP HERPUD1 CLASRP UBASH3B DBI VAPB
NDUFA13 HSP90B1 CHCHD2 DUSP1 MYL6 PCBP1 RPL12 RNF149 SEC61B SLC25A5 EIF1 RPS13 HBP1 COX7A2L RHEB RPL17 LILRB1 MCL1 SDHB COX6A1 NAAA LMNA SARAF RAB32 ALOX5AP
GMPR AMZ1 TMEM14C COXFA4 TGFBI RPL37A MPEG1 RPLP1 DDI2 KAZALD1 MRPL43 PYGO2 PPP1CA POLR2G RPL6 RPL5 MGRN1 LAPTM4A RER1 B2M TRIM55 CD302 RPL3 APLP2 PIGS
RPLP0 CTSH SCGB3A1 MORF4L1 LYPLA2 MYL12B TMEM229B TYROBP GSN NDUFB9 CYBB SEM1 ATP5MC3 CDC37 FAM89A SERINC1 CD300LF SCAP SNX1 DCTN3 RNF130 DHRS7B CFB SUMO1 CRLF2
TWF2 RPL10 SULF2 CCT5 RPL35 CD164 CEBPA FPR1 PON3 NDUFV1 SAT1 RSRP1 ACO2 TBC1D10B ADGRE1 RPL7 RPL23A LSM10 EEF1A1 LIMA1 ATP5F1A TAX1BP3 RPL10A MRPL33 RPL39
PNPLA2 ARHGDIB ACSS1 PIGQ EIF4H MSRB1 RPS20 MYOF H3-3A VIM NDUFB11 MDH2 SELENOF CDK9 CTSL RPL34 ERP29 FXYD5 RPS28 RPL11 DDX5 TIPE2 TIMM10B CDK2AP2 ALOX5
LPIN1 DUSP7 UQCR11 ANXA1 SFXN3 TMEM208 RPL41 ANGPTL4 EIF3L EIF3H COX7A2 SLC6A6 PTMS SHISA5 IL18 PLIN2 TRPV2 WFDC2 RPS6 DGAT2 MTDH SERINC3 RBM3 CASP2 ATP1A1
SDF2 BRD2 UNC50 RPL36A C12orf57 CHMP4B PSMB10 RPS16 SNX20 AGAP1 RPL30 SIRT7 ATXN2L HPRT1 TSC22D3 RPS11 MAP1LC3B HEXA RPS23 LSR ATP5PF SMPDL3A RPL22L1 SRI MPC1
CASP1 PHGDH RPS24 CISD1 GOLM1 RPS7 PDCD6 TMED10 ATP13A2 CWC15 LMO4 IK CLTA RPL8 RIC8B RNPEPL1 ATP5F1B UQCRFS1 UQCRB GAL TMCC3 CNPPD1 PKIG RPS27A SRP14
PSMA1 ARHGAP25 CSF2RA DHX9 PURA HPS4 NCKAP1L LPL RPL32 ARPC2 MSLN BPIFA1 MAPK14 PTPRC PI4K2A ACTG2 RAB35 POMP IDH3G ATP5PD CTSC ARL6IP5 NEAT1 AKT1 RGS2
NME2 ACTR2 NACA SIGLEC5 LDLR RPL23 PYGL FUCA1 CDT1 WDR1 TALDO1 HINT1 ACOT1 ERH LAMP2 PLET1 LAPTM5 COX5A ATP5F1C PPARG UQCRH H2AZ1 MKNK2 SIRT3 HSPA8
SGK1 HSPA14 PHF10 P4HB PSEN2 HSD3B7 F11R ABCG1 GYG1 ADIPOR2 KLF4 LAMTOR3 SIN3B MRFAP1 CLIC1 SIRAL1 ECI2 SLAMF9 IL5 LTBR SELENOP S100A10 CYB561A3 COX6C MERTK
RPL35A RAB5C KRTAP4-6 CORO1A CALM1 TEP1 ADH5 RAB19 PEX11A MICAL1 TPT1 LARS2 RPS21 TMSB4X TMEM50A TRIM47 RPS14 PRKAR2B NDUFA8 LRP12 EMC7 GLUD1 TLR2 DDX25 COMMD7
PITPNM1 NCF2 ATP6AP2 PFKFB4 ATP5PO CD44 CIAO2A MTMR6 ACOT13 CDC42EP3 MAN2B1 THAP11 TNFRSF1A
